# CPC002 VCAP 24H-ucl 2077-10.0

Organism: Homo sapiens
Source: Enrichr library LINCS L1000 Chem Pert
Set type: genes differentially expressed after treatment with a drug or compound
Resource: https://clue.io/

Up-regulated or higher (59):
APC CBFA2T2 DHRS2 MARCKS PTPRO ACSBG1 CASKIN2 ARHGAP25 EHD1 BBS7 ATP2B1 PRL CD86 CHUK MUC1 CCL5 DPY19L4 BNC2 IFT81 CALCB CD74 LHFPL6 IDE ASAP3 ATF7IP
NRG1 CREBZF HESX1 EIF3D CRB1 NTRK2 ATG3 CD40 AKAP4 NR1I2 GAPDH BLOC1S1 COQ8A PIK3R4 UTP25 CRY2 CREBBP CIB2 CD55 SLC3A2 EHMT1 ARPP19 PLXND1 CD53 BLNK
ACO2 SLC30A10 CCNA2 TMEM267 CMPK1 ARID4B CACTIN CPNE3 MYO1F

Down-regulated or lower (48):
- YME1L1 (YME1 like 1 ATPase)
- COL4A3 (collagen type IV alpha 3 chain)
- IFT122 (intraflagellar transport 122)
- PSG3 (pregnancy specific beta-1-glycoprotein 3)
- ARMH3 (armadillo like helical domain containing 3)
- H2BC8 (H2B clustered histone 8)
- KCNK5 (potassium two pore domain channel subfamily K member 5)
- SLC25A13 (solute carrier family 25 member 13)
- PATJ (PATJ crumbs cell polarity complex component)
- PDE4DIP (phosphodiesterase 4D interacting protein)
- ZXDB (zinc finger X-linked duplicated B)
- SERPINA6 (serpin family A member 6)
- WASHC3 (WASH complex subunit 3)
- TAPBPL (TAP binding protein like)
- ITGA5 (integrin subunit alpha 5)
- CDC40 (cell division cycle 40)
- GJB3 (gap junction protein beta 3)
- TBC1D9 (TBC1 domain family member 9)
- ATXN2L (ataxin 2 like)
- ZWILCH (zwilch kinetochore protein)
- DTNB (dystrobrevin beta)
- SOS2 (SOS Ras/Rho guanine nucleotide exchange factor 2)
- PSMD10 (proteasome 26S subunit, non-ATPase 10)
- PPP1CC (protein phosphatase 1 catalytic subunit gamma)
- PPBP (pro-platelet basic protein)
- ZWINT (ZW10 interacting kinetochore protein)
- ZXDC (ZXD family zinc finger C)
- HUS1 (HUS1 checkpoint clamp component)
- C6orf47 (chromosome 6 open reading frame 47)
- GNPAT (glyceronephosphate O-acyltransferase)
- PPIA (peptidylprolyl isomerase A)
- NPRL3 (NPR3 like, GATOR1 complex subunit)
- CUL3 (cullin 3)
- EPS8L2 (EPS8 signaling adaptor L2)
- BCL10 (BCL10 immune signaling adaptor)
- COMMD8 (COMM domain containing 8)
- CDC42EP4 (CDC42 effector protein 4)
- APMAP (adipocyte plasma membrane associated protein)
- CLU (clusterin)
- SMYD3 (SET and MYND domain containing 3)
- LRP10 (LDL receptor related protein 10)
- BNIP3 (BCL2 interacting protein 3)
- DYNLT3 (dynein light chain Tctex-type 3)
- MPZL1 (myelin protein zero like 1)
- BCKDK (branched chain keto acid dehydrogenase kinase)
- CHRNA3 (cholinergic receptor nicotinic alpha 3 subunit)
- FLJ42627 (uncharacterized LOC645644)
- HOXB8 (homeobox B8)
